CPC002 HA1E 24H-wiskostatin-10.0
Homo sapiens, Enrichr library LINCS L1000 Chem Pert

Set type: genes differentially expressed after treatment with a drug or compound
Resource: https://clue.io/

Up-regulated or higher (117):
- ATP6V0A1 (ATPase H+ transporting V0 subunit a1)
- CASP6 (caspase 6)
- GGT1 (gamma-glutamyltransferase 1)
- ATXN2L (ataxin 2 like)
- YME1L1 (YME1 like 1 ATPase)
- DNAJC9 (DnaJ heat shock protein family (Hsp40) member C9)
- NR0B2 (nuclear receptor subfamily 0 group B member 2)
- GTPBP8 (GTP binding protein 8)
- AIRIM (AFG2 interacting ribosome maturation factor)
- COPS7B (COP9 signalosome subunit 7B)
- STAC (SH3 and cysteine rich domain)
- CBFA2T2 (CBFA2/RUNX1 partner transcriptional co-repressor 2)
- PDE3B (phosphodiesterase 3B)
- SPAG4 (sperm associated antigen 4)
- ITGB5 (integrin subunit beta 5)
- XK (X-linked Kx blood group antigen, Kell and VPS13A binding protein)
- CHCHD7 (coiled-coil-helix-coiled-coil-helix domain containing 7)
- CCNI (cyclin I)
- CDS2 (CDP-diacylglycerol synthase 2)
- SCCPDH (saccharopine dehydrogenase (putative))
- HNRNPH2 (heterogeneous nuclear ribonucleoprotein H2)
- HEXB (hexosaminidase subunit beta)
- EP400 (E1A binding protein p400)
- ZNF329 (zinc finger protein 329)
- SMC1A (structural maintenance of chromosomes 1A)
- GALNT3 (polypeptide N-acetylgalactosaminyltransferase 3)
- CPSF7 (cleavage and polyadenylation specific factor 7)
- ZNF814 (zinc finger protein 814)
- NR0B1 (nuclear receptor subfamily 0 group B member 1)
- ABI2 (abl interactor 2)
- DPT (dermatopontin)
- MFNG (MFNG O-fucosylpeptide 3-beta-N-acetylglucosaminyltransferase)
- GNRHR (gonadotropin releasing hormone receptor)
- RNMT (RNA guanine-7 methyltransferase)
- DYRK2 (dual specificity tyrosine phosphorylation regulated kinase 2)
- CIAPIN1 (cytokine induced apoptosis inhibitor 1)
- ATP9A (ATPase phospholipid transporting 9A)
- APOE (apolipoprotein E)
- PTPRF (protein tyrosine phosphatase receptor type F)
- KIR3DL1 (killer cell immunoglobulin like receptor, three Ig domains and long cytoplasmic tail 1)
- ARHGEF3 (Rho guanine nucleotide exchange factor 3)
- CD58 (CD58 molecule)
- QPCTL (glutaminyl-peptide cyclotransferase like)
- CDC14A (cell division cycle 14A)
- KLHL9 (kelch like family member 9)
- BLCAP (BLCAP apoptosis inducing factor)
- KRT31 (keratin 31)
- CALY (calcyon neuron specific vesicular protein)
- TANC2 (tetratricopeptide repeat, ankyrin repeat and coiled-coil containing 2)
- FSHB (follicle stimulating hormone subunit beta)
- PTK2B (protein tyrosine kinase 2 beta)
- ESYT1 (extended synaptotagmin 1)
- ADD3 (adducin 3)
- CLTA (clathrin light chain A)
- CYP2A7 (cytochrome P450 family 2 subfamily A member 7)
- DTL (denticleless E3 ubiquitin protein ligase adapter)
- ACOT7 (acyl-CoA thioesterase 7)
- CA12 (carbonic anhydrase 12)
- CEP76 (centrosomal protein 76)
- GABPB1 (GA binding protein transcription factor subunit beta 1)
- ASF1B (anti-silencing function 1B histone chaperone)
- GMNN (geminin DNA replication inhibitor)
- ZNF816 (zinc finger protein 816)
- H3C11 (H3 clustered histone 11)
- CDK4 (cyclin dependent kinase 4)
- CIZ1 (CDKN1A interacting zinc finger protein 1)
- ETAA1 (ETAA1 activator of ATR kinase)
- GUCY1B1 (guanylate cyclase 1 soluble subunit beta 1)
- AVIL (advillin)
- WSB1 (WD repeat and SOCS box containing 1)
- GUCY1B2 (guanylate cyclase 1 soluble subunit beta 2 (pseudogene))
- TMEM50A (transmembrane protein 50A)
- ZNF813 (zinc finger protein 813)
- ACOX1 (acyl-CoA oxidase 1)
- ARMC6 (armadillo repeat containing 6)
- GP9 (glycoprotein IX platelet)
- CLASP2 (cytoplasmic linker associated protein 2)
- FRS2 (fibroblast growth factor receptor substrate 2)
- NAXD (NAD(P)HX dehydratase)
- ASB6 (ankyrin repeat and SOCS box containing 6)
- APOOL (apolipoprotein O like)
- NOP14-AS1 (NOP14 antisense RNA 1)
- ATF5 (activating transcription factor 5)
- PRP4K (pre-mRNA processing factor kinase PRP4K)
- ELP4 (elongator acetyltransferase complex subunit 4)
- CA14 (carbonic anhydrase 14)
- ARHGDIA (Rho GDP dissociation inhibitor alpha)
- GGTLC1 (gamma-glutamyltransferase light chain 1)
- NOTCH1 (notch receptor 1)
- ARIH1 (ariadne RBR E3 ubiquitin protein ligase 1)
- CDK13 (cyclin dependent kinase 13)
- CNOT1 (CCR4-NOT transcription complex subunit 1)
- TAX1BP1 (Tax1 binding protein 1)
- DGCR6L (DiGeorge syndrome critical region gene 6 like)
- ZNF821 (zinc finger protein 821)
- CLEC11A (C-type lectin domain containing 11A)
- ALDH1L1 (aldehyde dehydrogenase 1 family member L1)
- GART (phosphoribosylglycinamide formyltransferase, phosphoribosylglycinamide synthetase, phosphoribosylaminoimidazole synthetase)
- APLNR (apelin receptor)
- AP2B1 (adaptor related protein complex 2 subunit beta 1)
- BCLAF1 (BCL2 associated transcription factor 1)
- CNPPD1 (cyclin Pas1/PHO80 domain containing 1)
- ATP6V0A2 (ATPase H+ transporting V0 subunit a2)
- DLGAP1 (DLG associated protein 1)
- CACNA1D (calcium voltage-gated channel subunit alpha1 D)
- BAX (BCL2 associated X, apoptosis regulator)
- ARHGAP28 (Rho GTPase activating protein 28)
- FGFR2 (fibroblast growth factor receptor 2)
- DSG2 (desmoglein 2)
- KRT5 (keratin 5)
- C6orf62 (chromosome 6 open reading frame 62)
- DNASE1L2 (deoxyribonuclease 1 like 2)
- BCKDHB (branched chain keto acid dehydrogenase E1 subunit beta)
- BATF (basic leucine zipper ATF-like transcription factor)
- DGCR8 (DGCR8 microprocessor complex subunit)
- CACYBP (calcyclin binding protein)
- CCL8 (C-C motif chemokine ligand 8)

Down-regulated or lower (36):
NTRK2, EPHB1, CENPS, AAGAB, HHLA1, GORASP2, DNAH17, ARID5B, CDKN2D, ARHGDIA, ANK2, URI1, TARBP1, ASIC2, BBIP1, AP3D1, STAMBP, ADCY2, AQP1, CHD7, PSMC4, FOS, ARL3, TSKU, TNFRSF25,
ANKRA2, EIF3M, ENO1, AASS, CLDN7, SLC5A6, DNAJC4, AKT1, GYG2, XBP1, SSBP2
